Silenced gene: EFR3A
Species: Homo sapiens
Database: CM4AI KOLF21J CRISPRi Gene Perturbation Atlas, Harmonizome

Up-regulated genes (229):
ABCA9, ABCC1, ACTR3B, ADGRE3, ADGRG4, ADH6, ALDH1A1, ALG8, ANKRD16, ANXA8, AP4M1, APBB1IP, ARL5C, ATP2A2, BCL6B, BHLHA9, BLOC1S6, BMP3, BNIP5, BRSK2, C17orf107, C17orf113, C5orf46, C9orf152, C9orf43,
CA9, CACNA1G, CACNA1S, CACNG1, CASQ1, CATSPERD, CBLN2, CBX8, CD27, CELA2A, CFAP99, CHAD, CHRNA6, CLRN1, CMIP, CMTM5, CNOT8, CNOT9, COX19, COX6A2, CPHXL, CPSF4L, CRYBB2, CRYGC, CSNK1A1L,
CTXND2, CYP2C8, CYP4Z1, DCST2, DNAAF9, DRC5, DSG3, DUSP29, EDAR, EIF2S3B, EIF3CL, ERFE, ERICH6B, ERVV-2, EVI2A, F11, FAM209B, FCHSD2, FGF1, FITM1, FKBP1C, FKBPL, FNDC5, FNDC8, FOLR3,
FRMD1, FUT5, FZD1, GABRA4, GARNL3, GBA3, GGT7, GLRA3, GLYATL3, GOLGA6L7, GPR151, GPR52, GPR61, GPR83, GTPBP1, HHEX, HIKESHI, HNF1B, HTR3E, ICAM4, IDI2, IFIT2, IFNE, IGFL3, IHO1,
IL17D, IL17REL, IL23R, IL6, ITGA11, KISS1R, KLHL4, KLK15, KNG1, LBX2, LCN1, LOC124902436, LOC124906010, LRRC24, LRRC73, LSMEM1, LYPD3, MAP3K2, MEIS1, MEP1B, METTL21C, MGLL, MICALL1, MLF1, NAA11,
NCKAP1, NKX6-1, NLRP3, NOP56, NPFFR1, NR1I3, NRIP2, NSA2, NTRK2, NUDT3, OR10A2, OR2A5, OR6X1, P2RY13, PADI4, PCDHGA2, PCSK5, PDE6A, PDE7B, PGAM4, PNPLA1, POMZP3, POTEI, PPP3CB, PRDM12,
PRELP, PRTN3, PSMD12, PTGS1, PTPN5, RAB41, RADIL, RBM43, RBM44, RFPL3, RGS8, RHEX, RIPK3, ROCK2, RSPH4A, RTKN2, SCNN1B, SDR9C7, SERPINA11, SGCB, SGCG, SIGLEC11, SIGLEC15, SLC15A5, SLC17A6,
SLC22A16, SLC22A4, SLC24A2, SLC2A9, SLC36A3, SLC38A3, SLC6A1, SLC6A5, SLC7A4, SMIM31, SOX30, SPATA22, SPATA4, SPEG, SPINK4, SPINK9, SPMIP7, SPX, STARD6, SYNGR2, SYNGR4, TBC1D28, TBX10, TEX101, THSD1,
THSD8, TLE6, TMEM17, TMEM245, TMIE, TMPRSS12, TNIP3, TREX2, TTC22, TTC31, TTLL2, UBALD2, UBE2L5, UBE4B, UBXN10, UBXN2A, UCP3, UNC13C, UQCR10, VCF1, VCX3A, VIT, ZAP70, ZBTB5, ZDBF2,
ZKSCAN5, ZNF154, ZNF503, ZNF579
